# Prestwick-967-4833

Organism: Homo sapiens
Source: Harmonizome dataset CMAP Signatures of Differentially Expressed Genes for Small Molecules
Set type: small molecule perturbation
Association: gene-small molecule associations by differential expression of gene following small molecule perturbation
Measurement: gene expression by microarray

Increased expression (99):
- ADAM23 (ADAM metallopeptidase domain 23)
- AKAP1 (A-kinase anchoring protein 1)
- ANKRD2 (ankyrin repeat domain 2)
- ARHGEF1 (Rho guanine nucleotide exchange factor 1)
- ARMCX2 (armadillo repeat containing X-linked 2)
- ASPH (aspartate beta-hydroxylase)
- BGN (biglycan)
- BMP4 (bone morphogenetic protein 4)
- BMP5 (bone morphogenetic protein 5)
- BTF3P11 (basic transcription factor 3 pseudogene 11)
- BTN3A1 (butyrophilin subfamily 3 member A1)
- CACNB2 (calcium voltage-gated channel auxiliary subunit beta 2)
- CASP2 (caspase 2)
- CBX8 (chromobox 8)
- CD22 (CD22 molecule)
- CDC25C (cell division cycle 25C)
- CDKAL1 (CDKAL1 threonylcarbamoyladenosine tRNA methylthiotransferase)
- CEACAM5 (CEA cell adhesion molecule 5)
- CHRNA6 (cholinergic receptor nicotinic alpha 6 subunit)
- CHST11 (carbohydrate sulfotransferase 11)
- COX6A2 (cytochrome c oxidase subunit 6A2)
- CRYBB2P1 (crystallin beta B2 pseudogene 1)
- CTIF (cap binding complex dependent translation initiation factor)
- DMXL2 (Dmx like 2)
- DOCK6 (dedicator of cytokinesis 6)
- EDN1 (endothelin 1)
- EFNA3 (ephrin A3)
- EGR3 (early growth response 3)
- ELSPBP1 (epididymal sperm binding protein 1)
- ESR1 (estrogen receptor 1)
- GNB5 (G protein subunit beta 5)
- GOLGA2 (golgin A2)
- H3C11 (H3 clustered histone 11)
- HELZ (helicase with zinc finger)
- IDS (iduronate 2-sulfatase)
- IL17RA (interleukin 17 receptor A)
- ITGA2 (integrin subunit alpha 2)
- ITGA6 (integrin subunit alpha 6)
- JAK2 (Janus kinase 2)
- KHSRP (KH-type splicing regulatory protein)
- KRT16 (keratin 16)
- MAP3K6 (mitogen-activated protein kinase kinase kinase 6)
- MAPK11 (mitogen-activated protein kinase 11)
- MDM2 (MDM2 proto-oncogene)
- MEGF6 (multiple EGF like domains 6)
- MFSD11 (major facilitator superfamily domain containing 11)
- MFSD12 (major facilitator superfamily domain containing 12)
- MMP17 (matrix metallopeptidase 17)
- MMP3 (matrix metallopeptidase 3)
- MST1 (macrophage stimulating 1)
- MTMR3 (myotubularin related protein 3)
- MUC1 (mucin 1, cell surface associated)
- NFIB (nuclear factor I B)
- NFKB2 (nuclear factor kappa B subunit 2)
- NFX1 (nuclear transcription factor, X-box binding 1)
- NME5 (NME/NM23 family member 5)
- NR1H4 (nuclear receptor subfamily 1 group H member 4)
- NRG1 (neuregulin 1)
- OR2F2 (olfactory receptor family 2 subfamily F member 2)
- PCDH1 (protocadherin 1)
- PDCD11 (programmed cell death 11)
- PDLIM2 (PDZ and LIM domain 2)
- PEX1 (peroxisomal biogenesis factor 1)
- PILRA (paired immunoglobin like type 2 receptor alpha)
- PLXND1 (plexin D1)
- PMS2P2 (PMS1 homolog 2, mismatch repair system component pseudogene 2)
- POLM (DNA polymerase mu)
- POMT2 (protein O-mannosyltransferase 2)
- PXDC1 (PX domain containing 1)
- QKI (QKI, KH domain containing RNA binding)
- RAB36 (RAB36, member RAS oncogene family)
- RAPGEFL1 (Rap guanine nucleotide exchange factor like 1)
- RARA (retinoic acid receptor alpha)
- RBP4 (retinol binding protein 4)
- RET (ret proto-oncogene)
- RPS4Y1 (ribosomal protein S4 Y-linked 1)
- RPS6KA4 (ribosomal protein S6 kinase A4)
- SCN10A (sodium voltage-gated channel alpha subunit 10)
- SIPA1L3 (signal induced proliferation associated 1 like 3)
- SLC38A7 (solute carrier family 38 member 7)
- SLC6A6 (solute carrier family 6 member 6)
- SLC7A8 (solute carrier family 7 member 8)
- SMARCA4 (SWI/SNF related BAF chromatin remodeling complex subunit ATPase 4)
- SMG7 (SMG7 nonsense mediated mRNA decay factor)
- SNX13 (sorting nexin 13)
- SPTBN1 (spectrin beta, non-erythrocytic 1)
- SPTBN2 (spectrin beta, non-erythrocytic 2)
- TAF4B (TATA-box binding protein associated factor 4b)
- TCF3 (transcription factor 3)
- TCOF1 (treacle ribosome biogenesis factor 1)
- TFEB (transcription factor EB)
- TMPRSS2 (transmembrane serine protease 2)
- TNFRSF25 (TNF receptor superfamily member 25)
- TRIM21 (tripartite motif containing 21)
- TTLL4 (tubulin tyrosine ligase like 4)
- UTRN (utrophin)
- VDR (vitamin D receptor)
- WWOX (WW domain containing oxidoreductase)
- ZNF609 (zinc finger protein 609)

Decreased expression (96):
MUC3B AGPAT3 OLFML2A HYI NEK3 UBQLN4 H4C1 VPS50 MRPL41 NCAM2 GTF2H3 SIRAL2 CATSPERZ FARP2 H2AC16 FAM120C PRF1 PDK1 IDI2-AS1 POLL ZNF280D SEMA4A SMR3A CHST10 FLJ21369
XYLT2 CORT LAX1 SCAI KCTD20 BRINP3 RNF2 PCDHB8 SPON2 ZNF180 ERCC2 VASH2 ARID3B ATAT1 C1orf105 HMOX1 PGGT1B NDUFAF5 NDUFAF7 SCGB2A2 ABCA5 OAS3 ANXA2P3 H2AC17 CWF19L1
TPK1 SLC12A8 ACP3 LOXL3 EML4 JHY CAPN5 ZNF137P MEFV PRSS53 IFT140 MTSS2 COPZ2 ERMAP SLC52A1 UGGT2 NOCT FOXN2 EIF5A2 GTF3C5 MRPL52 ZC3H3 GNAZ LZTFL1 TMEM184C
GEMIN8 MUL1 F3 EVA1B ACADSB GATC PIGQ CHST12 C8ORF60 CDK3 FLCN KREMEN2 PCOTH H2AC15 RCBTB1 GMPR UPK2 HNRNPA3P1 KHDRBS3 HIVEP3 SCN1B
